EX-527
Homo sapiens, Enrichr library LINCS L1000 Chem Pert Consensus Sigs

Set type: genes differentially expressed after treatment with a drug or compound
Resource: https://maayanlab.cloud/sigcom-lincs/#/Download

Up-regulated or higher (245):
CCNE1, NCAPG2, PER2, FBXO5, FRMD4B, MCM2, AZU1, PRC1, C2CD5, CYCS, SLC39A4, CPE, AHCY, HMGB1, LTF, PBX3, RPRD1A, RPS5, ZNF512B, PRDX2, C1QBP, RAPGEF5, SPIN1, POLE2, ZWILCH,
UNG, CCDC59, TGIF2, SHCBP1, MNAT1, RSL24D1, INTS6, NUP37, CEBPG, MSLN, ELANE, EFNB2, CEACAM8, PCLAF, RACGAP1, TRIP13, PRIM1, TPM4, IARS2, CDK1, LMO4, PEG3, ADI1, NUDT15, RBMX,
CKAP2, RFC5, TFDP1, UBR7, GNAQ, YEATS4, DICER1, SIK1, MCM5, PHGDH, TIPIN, RFC3, DNM1L, RRM2, DNAJA3, CNOT7, SMURF2, CANT1, TFRC, BRCA1, TMEM47, UBE2C, TASOR, HIC2, KIF18B,
ADAMTS1, GNL3, HPRT1, DEK, CENPU, B3GNT2, ANXA3, NUP205, SELENOT, FEN1, CSE1L, HIRA, RAP1GDS1, FGL2, ERI2, RAD51AP1, CTPS1, HACD3, TOP2A, GPN3, HIRIP3, ANKRD46, BANF1, PNO1, PSMA4,
IDH3A, ING3, MCM10, TENT5C, AKR7A2, DLGAP5, ARL6IP1, KPNA2, HMMR, APLP1, HMGB2, CXCL10, ASPM, GINS2, PREPL, AGPAT5, CA2, EML1, PLCXD1, CXCL11, DLD, TTK, GMNN, MRPL15, IDH2,
SUPT16H, CHEK1, MS4A6A, CKS1B, SMC2, DCK, KCTD12, BUB1, TIMM17B, E2F8, VRK1, TMEM106C, MORF4L1, SMC1A, PRPF4, DLC1, NEIL3, CDKN3, PPP1R13B, RGS5, TMEM168, HAT1, DDR2, ASNS, PAK1IP1,
RNASEH2A, WASL, ATF1, CCNB1, RAN, RDX, VBP1, CCP110, BTBD1, COQ2, BIRC5, COPS3, CDC45, MAD2L1, CDCA4, PCCB, NME4, MRS2, SERBP1, EIF1AX, EFCAB11, SRSF7, GALNT1, DCUN1D4, PRTN3,
CCNF, HLTF, NR3C1, LAMP5, KIF23, ODC1, GINS1, DNAJC9, DEFA4, CHMP6, YME1L1, ZWINT, TSPYL5, IGLL1, THBS1, RCAN1, PSMG1, ZDHHC11, GUCY1A1, MCM6, LYPLA1, TRMT5, G3BP1, POLA2, BEX1,
CXCL9, PLK1, UNC13B, EEF1E1, ST18, KLK5, FEZ1, RANBP1, SOCS5, PARPBP, LYRM2, CDC7, DUT, OIP5, PTGES3, SFPQ, CCNE2, TYMS, HSP90AA1, NPY, CCT2, POLE, TFAM, CREB1, ADIRF,
CCNA2, ZBED2, CBX5, NUP54, PBK, OAT, MSH6, SKP2, COMMD8, SELENOW, RCN2, DSCC1, RAD1, FANCI, ST6GALNAC5, CCNB2, CDCA8, ITGAE, ATAD2, CTSG

Down-regulated or lower (249):
SLC67A1, MSX1, R3HDM4, IFITM3, FAXDC2, CRYBG1, MT2A, SCD, SQSTM1, RGS10, SCNN1A, FOXO1, RBP4, BIRC3, PSAP, CHST15, SALL1, GYPC, FGG, CD9, SERPINA1, MS4A1, POR, TFPI, SYBU,
PLA2G2A, SPON2, HTATIP2, CYTIP, EDN3, RELB, SDCBP, EEF1A2, PYGB, CYP1B1, ENO2, FXYD5, NAMPT, HMOX1, EGR2, C4BPA, C1R, AOX1, ACSL5, EMP1, AQP3, LRP10, CPD, NQO2, EEIG1,
ACSL1, CLEC2D, S100A11, GDF15, CPA3, CD52, SERPINB9, PDZK1IP1, MFAP3L, CFI, TNC, CAPN2, F12, ADGRG2, FHL2, CD44, CDKN1A, IER3, GPR137B, ANXA1, CA12, OSBPL10, PHLDA2, DGKA, TIMP1,
PLIN2, LBP, PFKFB3, TNIP1, SAT1, CXCL5, PCSK5, HOXB6, S100A10, PERP, LIF, AQP9, SLC1A1, F5, CTSL, ANXA5, PCCA, BASP1, FCER1A, APOH, NFE2L3, FGB, WLS, MT1H, LRP4,
C3, SORBS1, QPCT, MLPH, ZFP36L1, PROM1, VDR, IL32, CTSA, TGFBI, IL1R1, CLU, HSD11B1, PPBP, TSC22D3, NNMT, IFITM2, RUBCNL, CD55, DUSP4, ITK, KDM5D, MXI1, MMP7, SCGB1D2,
PON2, BACH2, CXCL8, MVP, ASAH1, IFI30, ALDH1A1, PHLDA1, TNFRSF10B, ZMAT3, PRDX1, UGT2B28, CALML5, BAALC, CH25H, HSPA6, MYOF, MT1X, ABHD4, CLDN10, CDC25B, SLC39A8, ABCC3, APOD, HLA-B,
AKR1B10, COBL, PDZK1, GM2A, RPS4Y1, GMPR, SLC27A2, TPP1, HEXB, MMP19, ST6GAL1, CHRDL1, TGIF1, MAPKAPK2, IFITM1, VCAN, FTH1, DNMBP, EIF1AY, SDC3, VTN, GABARAPL1, SERPINA5, SLCO4A1, CCL20,
TAPBP, FHOD3, CASP7, TRIM22, PLPP2, TRAF5, BLVRB, ADAM28, CYB5A, SCGB2A1, CST1, TUBB2A, HOPX, PID1, SOX4, TKT, LPP, NPC1, ABLIM1, GLRX, ITPR3, BHLHE40, DHRS7, TDO2, STK10,
BIN1, ATP6V0E1, KRT1, INHBB, KRT23, C5AR1, LEF1, CTSB, TGM2, LGALS4, MMD, MT1HL1, MGLL, SPP1, F2RL1, SERPINE2, EDNRB, PLA1A, KCNN4, ALCAM, TRIM8, E2F2, GC, AZGP1, CDA,
IFI16, GOLM1, TMEM158, ADM, SPON1, ALB, VOPP1, BLVRA, HMGCS2, SMOX, KRT18, ITGA5, SERINC5, IGFBP6, PYGL, PF4, VNN1, AGT, MBOAT7, GBP2, APOB, TSC22D1, MT1G, LIMS1
